Set: CPC009 HA1E 6H-BRD-K51377689-10.0
Species: Homo sapiens
Database: Enrichr library LINCS L1000 Chem Pert
Set type: genes differentially expressed after treatment with a drug or compound
Resource: https://clue.io/

Up-regulated or higher (56):
AAK1 ABAT ABCA1 AGRN AKTIP ALDH3A2 ALDOB AMT AMZ2 ATP5MG ATP6V0A2 AURKA B3GALT1 BHMT2 BMP2K BNC2 CASKIN2 CLEC16A CMAS CRB1 CRTC3 CRY2 DNTTIP2 DSP DUOX2
DYNLT1 EIF4B ELK4 EMILIN1 EP300 ERGIC3 ESR1 FAM131B GAR1 H3C12 HSP90AB1 HSPH1 IDUA IGFBP1 IGHM IRF5 KANSL1L KCND3 LIG3 MELK METTL4 NMT1 NOC2L NR3C1 POLD4
PTK2B RPAP1 SESN1 SLC4A5 SYNGR3 ZNF10

Down-regulated or lower (38):
- ADAMTS7 (ADAM metallopeptidase with thrombospondin type 1 motif 7)
- AFF1 (ALF transcription elongation factor 1)
- AK2 (adenylate kinase 2)
- ALG12 (ALG12 alpha-1,6-mannosyltransferase)
- ATP6V0E1 (ATPase H+ transporting V0 subunit e1)
- B2M (beta-2-microglobulin)
- B4GALT7 (beta-1,4-galactosyltransferase 7)
- BTF3P11 (basic transcription factor 3 pseudogene 11)
- CACNB1 (calcium voltage-gated channel auxiliary subunit beta 1)
- CALM1 (calmodulin 1)
- CALU (calumenin)
- CCHCR1 (coiled-coil alpha-helical rod protein 1)
- CCKBR (cholecystokinin B receptor)
- CCL18 (C-C motif chemokine ligand 18)
- CDK10 (cyclin dependent kinase 10)
- CEP57 (centrosomal protein 57)
- CWC25 (CWC25 spliceosome associated protein)
- DNAJC6 (DnaJ heat shock protein family (Hsp40) member C6)
- DPF2 (double PHD fingers 2)
- DR1 (down-regulator of transcription 1)
- DUSP3 (dual specificity phosphatase 3)
- FPGS (folylpolyglutamate synthase)
- HBS1L (HBS1 like translational GTPase)
- HNRNPA3 (heterogeneous nuclear ribonucleoprotein A3)
- HNRNPH2 (heterogeneous nuclear ribonucleoprotein H2)
- HSPA1L (heat shock protein family A (Hsp70) member 1 like)
- IFNGR1 (interferon gamma receptor 1)
- IL21R (interleukin 21 receptor)
- KAZALD1 (Kazal type serine peptidase inhibitor domain 1)
- LDB3 (LIM domain binding 3)
- NTRK2 (neurotrophic receptor tyrosine kinase 2)
- PPP1R7 (protein phosphatase 1 regulatory subunit 7)
- PTGDR (prostaglandin D2 receptor)
- RABEPK (Rab9 effector protein with kelch motifs)
- RC3H2 (ring finger and CCCH-type domains 2)
- TALDO1 (transaldolase 1)
- TANC2 (tetratricopeptide repeat, ankyrin repeat and coiled-coil containing 2)
- ZNF821 (zinc finger protein 821)
